PRR14L
Homo sapiens, Harmonizome dataset LINCS L1000 CMAP CRISPR Knockout Consensus Signatures

proline rich 14-like.  (NCBI Entrez Gene Database, 253143)

Link: https://ncbi.nlm.nih.gov/gene/253143
Set type: gene perturbation
Association: gene-gene associations by differential expression of gene A following perturbation of gene B
Measurement: gene expression by L1000 assay

Increased expression (249):
SSBP2, AMDHD2, CTSG, AKR1C3, S100A9, LTF, CHAC1, LUM, NFATC3, DSP, DCN, PTGER3, AKR1C2, CYP1B1, RAMP1, CYBRD1, TMEM14B, THAP12, FGFR1, COMP, KRT16, PAK1, PERP, GNAI1, NPEPL1,
CCL20, FAM162A, KRT10, PRKAR2B, DEFA4, ITM2A, STEAP1, ASPN, FRZB, JMJD6, ITGA4, RGS4, AAMDC, HTRA1, PITX3, CRISP3, AKR1C1, PRG2, BPI, SCGB1D2, TIMM22, CST7, CEL, FST, UBE2E3,
HLA-DQA1, THBS1, CEACAM8, PLK1, NAV3, TENT5A, NVL, MXRA7, RNASE3, TPSAB1, CDK2AP1, EPCAM, ADIPOQ, DEGS1, PRKCB, S100A7, CITED2, KDM5D, APOD, ECM2, SST, CKS2, IGFBP2, IGFBP1, CYTL1,
POLE3, ARG1, TMEM45A, TESC, PKP2, RPS5, LOX, HPGD, JCHAIN, MFAP5, CDSN, PPP1R1A, DHCR7, GLS, ADH1B, SFN, CTSV, SERPINF1, PYCARD, PGAM1, CDCA4, CHST12, STK26, HEBP2, CHPT1,
LGALS3, IGLL1, DDX3Y, STAT3, SMAD7, PGK1, CLNS1A, PCNA, AGTR1, CRLF1, PDGFC, ECI2, SERPINE2, ESR1, CACNA1A, HOXB6, SNCA, MXRA8, LCE2B, DCTN3, CAMP, ASRGL1, FLRT2, ACSL4, ITGAM,
CAV1, PTGS2, KCNE4, STK38L, SCGB2A1, RPS4Y1, NPY, RRAGA, PTGES, MYL12A, TMEM126B, DSC1, AK1, ELANE, HBD, LGALS13, VTCN1, SAR1B, MS4A3, ARL5A, HDHD3, F2RL1, PCK1, CNIH4, NDUFB6,
CTSW, SDHAF3, EIF1AY, MMP8, CA12, MUC13, MPC2, SLC39A4, HSD11B2, CHN2, GYG1, NT5E, GFUS, CD82, KRT1, GLO1, LORICRIN, ABCA8, HAL, ACTN1, NKG7, STAB1, MBL2, GP1BB, NR0B1,
GNA11, AZI2, SKIC8, SIVA1, MRS2, COL3A1, POSTN, CCN2, METTL5, RNASE2, BAG2, MMP1, AGPAT2, TMEM168, LCP2, NCKAP1, ASNS, FCN1, ATP5ME, BPHL, APLP2, MYB, CEBPG, EMP3, SNRPG,
HACD1, ACTA2, RORA, PCOLCE2, CNPY3, LSM5, ITGBL1, LCN2, PFN2, SRPX, GADD45A, F2R, LRRC15, CKAP4, SEC23A, HTR2B, NRBF2, DACH1, EPX, GREM2, OSR2, RELN, MICU2, TMC5, TMX4,
MOXD1, CCN3, SELENOF, JAG1, CLDN4, SNHG32, ALOX5AP, ODC1, NPM3, MORN1, TEX30, OLFML3, SLPI, ANAPC15, DES, NQO1, BDKRB1, CTSK, MINDY3, EFNB2, PDCD10, EDF1, PRB1, CLEC2B

Decreased expression (248):
HMGCS1, CD40, MAGEA3, AQP3, MAP7, RBM34, AQP1, NTRK2, DHRS2, ABLIM1, NEBL, KCNJ16, GAPDH, EHD3, CLU, CADM1, BMP7, ANOS1, SPRR3, TGM2, KRT18, ASCL1, SIK1, ADIRF, BCL6,
PAN2, CPE, KRT8, RGCC, HEY1, KRT13, KRT7, SLC2A5, IFI27, RGS5, FAM107A, ACKR3, TMEM176B, RAPGEF5, SMC1A, KCNJ15, SPRED2, EIF5A, ALCAM, NLRP2, CX3CL1, HMGCS2, IGFBP4, ISG20, HSPB8,
SLC2A10, TSC22D1, SORL1, ERLIN2, GUCY1A1, XPO7, ACP5, PRKD3, TNS3, LAMP3, DNAJA3, CHST15, TFF1, TRIM22, SERPINA3, PTHLH, MTUS1, ROBO1, HSPA1A, LXN, FHL1, RNF128, RET, RAB29, TFAP2C,
ELMO1, L1CAM, FGFR3, MT1M, CD93, MAGEA12, FABP7, SGK1, SLC7A7, GPD1L, NPL, LRP4, GATM, PTGER4, GBP2, SERPINI1, VWF, MSMO1, ABAT, TNFAIP3, S100A10, CXCL6, DRAM1, EIF2S3, NAV2,
GLUL, RASIP1, BHLHE41, AKAP8, PELI1, NFIB, P3H2, MSMB, KYNU, RHOB, CTSS, SLC39A8, TOMM20, PDZD2, CYP27B1, GAL, NR4A1, ID1, PAPSS2, RGS13, MCL1, THBD, WEE1, SWAP70, AIM2,
CCDC47, PCTP, PDE4B, TRIM29, NRCAM, CSRP2, ADGRG6, SPARC, EDN3, ZBED2, PLCB4, IFI16, GAREM1, HNRNPA1, COL4A3, KLF9, ALDH5A1, RRBP1, NOTCH2NLA, RABEP2, SLC1A3, COBL, PATZ1, ARHGEF40, HERC6,
CXCR4, SDCBP, FOXJ3, APOLD1, SLC7A5, PLLP, GSTA1, BCAP31, NES, GALNT7, CCL18, DCSTAMP, DDX3X, ARNT2, SEC14L1, FLT1, TP63, RRAS2, ADAM10, PPFIBP2, ATF3, IKBKE, IRF9, FMO1, FKBP4,
TRAF3IP2, BAG3, HYOU1, ACP2, SNX7, GM2A, PDIA3, HMGN3, SYNM, ANXA6, SERPINB4, LZTFL1, KARS1, PRKCA, FOXN3, TSPYL5, SOBP, PLCB1, RFTN1, ECHDC3, SIRPA, ZHX2, SCG5, CHGB, CXCL10,
SYT17, BSDC1, LYN, TBX3, ACOT7, SALL1, ITPKB, MMP12, DENND5A, CXCL13, NUP85, IGF1R, OSBPL10, CYP2J2, SLC22A5, EZR, TIE1, HSD17B6, SLC22A4, CD83, NBN, PLPP3, NDFIP1, MAGEA4, WASHC4,
NCAN, STON1, TARBP1, TRIM14, FZD10, SP110, SEMA5A, RCBTB2, WWC3, SERPINA1, HCLS1, UBE2J1, ZFP36L2, FOXA1, CST1, GREM1, PCDH17, EPN2, MMP2, TNFRSF21, GREB1, PBX1, QPCT
